Genes Down-Regulated In Cerebellum Atxn1[82Q]CaLoxM120A Mice Compared To Atxn1[82Q] KI Mice GSE114815
Mus musculus, Enrichr library HDSigDB Mouse 2021

Study: GSE114815
Set type: gene signatures collected for Huntington's disease research
Resource: https://www.hdinhd.org/

Genes (1540):
Sos1 Mipol1 Rbms2 Pknox2 Scamp5 Magt1 Acadsb Ezh2 Psmc3ip Nrsn2 Dcp1b Agbl4 Asic1 Xpo4 Uchl5 Tagap Sgsh Tasor Itih3 Asah2 Tln2 Gpr162 Mkx Plekha8 Meg3
Trim37 Cycs Cd9 Uqcc2 Rimbp2 Tpgs2 Fah Coprs Hmgb2 Rpl21 Gmcl1 Vav3 Atp1b1 Ptpn9 Ecsit Ucp2 Tlk2 Grin3a Pxdn Zswim1 Slc2a3 Pak1 Spa17 Shank1 Klf4
Wdfy1 Il7r Slc38a2 Vegfa Usp53 Thrb Chrna7 Dusp11 Elk4 Trpm7 Dpysl2 Arhgef28 Dnajc7 Sik1 Rnf111 Txnl1 Guk1 Ccnl1 Mycbpap Trappc14 Rpl26 Hbegf Ankrd26 Aggf1 Lekr1
Pdlim4 Fnbp1l Asap2 Gem Il1rap Scoc Slc22a23 Chst10 Fzd4 Ndufaf4 Npc1 Myl6 Ccdc80 Trim39 Nsmf Mxd4 Msln Il15 Irag1 Phf8 Chrm2 Ly6k Nipal2 Rnf227 Fam81b
Fads2 Shtn1 Skor1 Crnkl1 Plekha6 Fgfr1 Coq5 Iqsec3 Snx13 Sgk1 Tsr2 Hsp90b1 Dipk2a Ccnd3 Plod3 Gp1bb Hhatl Snph Sec63 Sdc2 Mtus1 Hyal3 Dmrtb1 Apbb1 Picalm
Camk1g Pptc7 Lrig2 Emp1 Mtx1 Tfdp1 Snx24 Abhd6 Pcdha6 Spaca9 Trib1 Aard Ttc17 Ankrd34b Eno2 Itsn2 Chd5 F2rl3 Cd74 Timm8b P2ry14 Eif4a1 Nckap5 Sec31b Ap4s1
Crtac1 Tnpo1 Vwa3a Rab9b Nrxn3 Thsd1 Slc2a4 Bcl2l1 Eml5 Ndufb2 Slc5a11 Rgs4 Rock2 Lima1 Hsp90aa1 Sik2 Fam81a Ppp1r1a Rsph1 Malt1 Elavl1 Hltf Mansc1 Hnrnpu Arrdc2
Gabra3 Tdp2 Elovl5 Sorbs1 Usp15 Tgif2 Adam10 Phf6 Cfap70 Cst3 Mycbp2 Ankrd24 Aass Acyp2 Asah1 Txndc11 Calr Ccdc33 Gins4 Aldh5a1 Lyve1 Vgll3 Vopp1 Trip12 Strbp
Srek1 Gramd1c Gdap1 Kcnv2 Irak2 Gramd1a Braf Srrm1 Kcnj10 Cntf Intu Emx1 Yap1 Mllt11 Rpap1 Mif Lypd6 Slc25a45 Adam17 Ccdc136 Gon4l Snap25 Lrrc49 Myof Acap2
Zcchc24 Ccdc82 Afap1 Slc39a10 Ccdc6 Znrf1 Nme2 B3gnt2 Atp11a Dop1a Cacybp Pvalb Gpat2 Dhx34 Inhba Fosl2 Atxn7 Usb1 Slc5a3 Cep43 Micos10 Rfx1 Mat2b Nptx2 Slc38a6
B3gat1 Arhgap32 Edil3 Efcab14 Eya4 Tmem176b Cmtm7 Sord Isoc1 Cabp7 Tctn2 Ncoa4 Jmjd6 Ppargc1a Ltbp4 Zic3 Oxsr1 Lsmem1 Phka1 Nap1l5 St3gal4 Rarb Gpatch11 Fam193b Mpp4
Synj2bp Arl4d Ubn2 Ppa2 Sybu Amotl1 Repin1 Ptpra Slc45a4 Hspb8 S100a6 Atg4c Tmc7 Col14a1 Fmo1 Kcnj14 Prr14l Mcam Padi2 Tro Npas3 Dzip1 Kcnn2 Depdc7 Hpf1
Afdn Satb2 Arhgap4 Axl Rnft1 Mpp7 Prps1 Col6a3 Khdrbs2 Mlx Nsfl1c Srrm2 Ctdspl2 Fam227b Klf15 Cpd Miat Sfrp1 Plekhf1 Adarb2 Angptl1 Tsen54 Ncbp3 Gldc Gabra2
Nos1ap Canx Pdf Mgat5 Ndufab1 Nucb1 Ilf3 Epb41l5 Clk3 Flvcr1 Glud1 Sh2b2 Ppwd1 Nbea H2ac12 Foxk2 Aldh3b2 Ndufa5 Tent5b Kif13a Irx3 Ppp2r3a Hspb1 Mrps35 Dnah11
Rsph4a Uox Agmo Tlnrd1 Cebpd Vcam1 Sfpq Foxo1 Sec24a Zfyve16 Zbtb44 Rps25 Dclk3 Ccs Samd4b Ttc3 Stard9 Coro6 Sack1d Tob2 Commd5 Errfi1 Naaladl2 Rwdd3 Dpy19l1
Ly96 Sdf2l1 Leng8 F13a1 Abra Capn2 Mgat5b Lrrc39 Ift70a2 Neil1 Ryr3 Coq8b Tnc Dynlt2b Stx16 Vps13a Clpx Tmem87a Bcl6 Gcnt2 Mtrr Tead2 Slc12a3 Sez6 Ccnb1ip1
Dus2 Galr1 Senp5 Mrpl15 Cep162 Greb1 Hsph1 Phtf2 Adrb2 Nrn1 Tle1 Pcyt1b Smad3 Rab28 Cdc42bpa Smad9 Plekhm2 Mat2a Ftx Rap2b Hemk1 Trim11 Mybbp1a Hddc2 Spock3
Abca9 Rbm41 Eps8l2 Ctrl Slc24a3 Nek7 Timm44 Il18 Il34 Hspa5 Slc6a1 Limk1 Tent4a Mrm1 Coxfa4 Espn Mlph Bloc1s2 Golim4 Slc25a41 Cfap58 Rbm15 Ankrd6 Clasrp Shc4
Arih1 Crem Rab24 Epha5 Barx2 Galnt7 Bmp8a Nfe2l2 Fam107b Nfkbia Tial1 Pcdhgc3 Chchd5 Adamts15 Erlin1 Gba2 Dnajc27 Ndnf Slc6a17 Mrap2 Uqcrq Edn1 Acadvl Rabif Prickle1
Sdhb Usp54 Sycp1 Anxa5 Tmem200b Cd47 Pikfyve Ndufb8 Igip Zkscan1 Parm1 Cep290 Dmpk Pdgfrl Rab31 Mrto4 Cgnl1 Rab3gap2 Nr4a1 Brsk1 Eif2d Kif9 Rhou Gria3 Map4
Cluh Eif4e2 Ehbp1l1 Phf20 Kif24 Nme3 Ndufa13 Zbtb1 Pdia3 Tgm3 Dynll1 Lrig3 Sacs Naca Sla Ak1 Ube2q2 Mrpl21 Api5 Pknox1 Epop Lrp3 Cntn4 Ndufa8 Cdc7
Tbc1d2b Rps11 Reps2 Mir670hg Rlim Chrm1 Adam12 Ndufa1 Rpl23a Hif3a Nr1h2 Wnt16 Ror1 Colec12 Atp6v1a Pyroxd2 Ptpn1 Kmt5c Rpl31 Bdkrb2 Pced1a Col6a1 Homer1 Acad9 Col2a1
Pdk4 Gata2 Tmem94 Morc4 Tmed10 Chn1 Ube2c Ldhd Rimkla Adi1 Trpm2 Elmod2 Arpp19 Pfpl Ppm1e Frmd3 Col11a1 Mns1 Pdzd8 Smim19 Usp48 Ccnl2 Crip1 Ndufb9 Lix1
Aagab Dph7 Med29 Dennd3 Bicd2 Tmprss3 Hyal1 Mr1 Rreb1 Vps13b Golga7b Map4k5 Acvrl1 Crat Nat1 Pds5a Sowahb Uts2 Togaram1 Pla2g4e Slain2 Cdcp1 Ankrd10 Cd300lb L3hypdh
Dpysl3 Ogdh Manf Cad Prkaca Slco1c1 Srpk1 Tbk1 Ngfr Pla2g6 Atf7 Mia Igdcc3 Cbl Lgr5 Ctnna1 Plcd3 Syt10 Slc20a1 Sh3bp1 Acp6 Sh3d19 Tipin Mob3b Txnl4a
Mertk Slc25a25 Ppm1j Sox6 Fosb Lifr Zdhhc2 B4galt6 Pole4 Rufy2 Tmem200a Trmt10a Ostn Abhd3 Stk17b Mfsd2b Pianp Xpo6 Syt15 Pgbd1 Clk4 Fbh1 Vps28 Spin1 Ppia
Gfod1 Ift88 Arl6ip5 Card10 Ugdh Pnpla1 Fam89b Alcam Lrrfip1 Aff2 Fndc1 Sppl2a Dzip3 Coa4 Evi5 Slc8a3 Cog6 Rps17 Unc13b Itga2 Actn3 Rasd2 Itgb6 Ndufa6 Hdac5
Mmp15 Phactr4 Fmn1 Osbpl3 Sirpa Kit Nnt Kcnmb2 Slitrk3 Zcchc7 Septin11 Nek2 Iftap Saxo4 Gnl3 Rc3h2 Calml4 Atp11c Tjp3 Gpld1 Bmp6 Dnajc19 Tom1 Ptp4a1 Tmem119
Rtl8a Lox Tax1bp1 Sec24d Vldlr Coch Slc25a36 Ache Plxna4 Daam2 Ttpal Fhit Dnai1 Igsf11 Alas2 Pbx3 B3galt2 Cdc42ep2 Rbm14 Clasp1 Fndc3b Atp10d Per3 Zfp62 Dlk1
Cttnbp2 Vcan Rpl19 Abcb10 Scrg1 Cox8a Slc25a5 Tmem108 Nadk Nr6a1 Epha10 Sh3bgrl Cbr1 Slirp Mtres1 Nsg2 Abcc12 Necab2 Rab42 Trip11 Srxn1 Plaa Thoc7 Smyd2 Arhgap9
Ptprk Rassf4 Aldh1a3 Ttl Fgfr3 Dkk3 Dusp10 Cd164 Lat2 Nufip2 Dglucy Phactr3 Gabrb1 B9d1 Rbm4b Trmt9b Scg5 Zcchc12 Gdpd2 Aplnr Zfhx4 Masp1 Lypla1 Mboat2 Grk4
Ern1 Mogs Ppp1r36 Lats2 Hps3 Ccdc28b Tmem132c Tcim Abhd1 Csrnp1 Snx27 Gad2 Lpp Mid1 Tmem218 Fam163a Nova1 Slc15a2 Syce1 Fancm Rrp1b Gjb6 Rasl10b Uba52 Fam120b
Hectd2 Ocrl Zmpste24 Dact2 Tmem184c Mapk6 Slc36a1 Pmaip1 Cmtm4 Nhlrc1 Synm Trim43c Adgre5 Pten Zdhhc20 Gxylt1 Man2c1 Fam167a Itgb8 Gng13 Scn7a Ssr1 Npas4 Serpinb8 Obsl1
Dnajc15 Jak2 Dnajc18 Pkp3 Anxa1 Rpl37rt Nrip3 Cox6a1 Plcb2 Pdxk Adamts6 Sema3e Rassf8 Ppfibp1 Stmn1 Kcnc2 Slc24a1 Ttk Tsc22d3 Eomes Ptchd1 Nfkbiz Htr1d Tfdp2 Peg3
Slc25a23 Chchd2 Tmem123 Rab37 Stx1a Rpl17 Me3 Dhrs7 Shfl Slc35b1 Scn3a Lrrc71 Slc2a1 Aspg Pgk1 Chl1 Gpt Idh3a Uso1 Tmem127 Gga3 Tamalin Wars2 Mael Lmx1a
Nefh Tradd Vcl Loxl2 Pcdhb15 Ppp1r11 Pyroxd1 Bckdhb Gas6 Atg16l2 Stxbp2 Lats1 Akap8 Snrnp70 Hoatz Dennd2a Skap2 Pam Srp14 Pcgf6 Csnk1g1 Igfbp3 Sptbn1 Bcan H4c2
Kcnab3 Pcbp4 Timm9 Prdx2 Hpca Ddx50 Sorl1 Rpl36a Eif4ebp3 Arpp21 Slc35g2 Rhoq Polb Slc35g1 Fbln7 Twf1 Cyp46a1 Ogfod1 Usp3 Fmnl3 Hopx Tafa1 Mdfi Tpi1 Spopl
Tm7sf3 Syne4 Fktn Tinagl1 Tincr Ints8 Cstl1 Pkn1 Stac2 Miga1 Ilkap Asrgl1 Cox5a Ids Stx2 Wwp1 Ttll9 Mgst3 Klhl24 Alas1 Pde4a Tceal9 Ensa Kif5c Slc66a2
Rgs11 Eed Acsl3 Mtfr1 Per2 Nkrf Frrs1 Slc25a42 Pkp4 Hdlbp Pepd Bccip Cfap99 Pnoc Clmp Bspry Raver2 Alad Ndufaf8 Cdr2l Lims1 Rdh13 Podxl2 Yeats2 Rfx8
Cadps Pitpnm2 Gls P4ha2 Mppe1 Tjap1 Pnpo Selplg Isg20l2 Bloc1s6 Syt17 Rpa3 Egfl8 Eva1a Magi3 Ermp1 Zwint Cwc25 Arl4a Fgfr4 Klrg2 Safb2 Rnf151 Srsf5 Npl
Otoa Mdc1 Idh3b Grm8 Araf Map2k4 Cox6b1 Hnrnpa2b1 Slc35f4 Rplp2-ps1 Tpm4 Dync2i1 Bbs5 Srgap2 Xpr1 Rps27a Ptpn5 Dnajc10 Nrsn1 Galr2 Cbfb Gpatch2 Pomgnt2 Prkcd Creg1
Npat Gnl3l Ezr Itpr1 Kcnk9 Kpnb1 Ints10 Acvr2a Ppp2r1b Tceal5 Tada1 Ubxn10 Gss Dapk2 Cfap46 Nek9 Gnai2 Pabpn1 Lct Tbc1d9 Trim67 Tbpl1 Zfc3h1 Cbx5 Pi4ka
Gad1 Cox7c Tmem35b As3mt Pcdh7 Cfap43 Mansc4 Pdhb Plekhg4 Thrsp Lgi1 Dgkq Stk4 Nprl3 Fcho2 Nxpe3 Ddhd2 Tpt1 Ccdc93 Azin1 Usp31 Mblac2 Ntng2 Ccbe1 Cstf2
Cyp1b1 Prob1 Tbc1d4 Rif1 Dhcr7 Slc60a1 Gpc2 Arhgap35 Ntng1 Lipa Ndel1 Trim56 Ccn3 Lrp4 Patj Abat Tfap2a Pfkfb2 Smad6 Cxcr4 Slc25a3 Tomm7 Phex Plxnc1 Itpr2
Gspt2 Pi16 Slc44a2 Cox4i2 Cplx1 Ptprf Dock1 Pcnx4 Tmem144 Ebna1bp2 Memo1 Raly Acat1 Far1 Ssh1 Nudc Ptprj Crebl2 Pak3 Cdc37l1 Sec23a Vipr2 N4bp2l1 Itprid2 Wdr76
Tmem117 Tulp3 Mapk8 Adck1 Samd1 Ucp1 Rnf19a Nrgn Uba5 mt-Nd1 Rprd1a Inpp4b Itgav Hspa2 Grhl1 Cdh18 Ucn2 Antxr1 Nktr Npr2 Rab11fip5 Parp16 Fbxl22 Nmur1 Rnf43
Elavl4 Rmnd1 Ogt Spag5 Fbxo4 Gdpd3 Flywch2 Dnmbp Nacad Exd1 Gstp1 Inppl1 Rdh11 Slc30a7 Tcp11l1 Mybpc1 Utrn Kcnma1 Myom2 Cacna2d3 Hipk3 Trak2 Sod1 Rpgrip1l Ttn
Macrod1 Chrna2 Fahd2a Nubp2 Ccdc81 Ppp2r3c Ehbp1 Ccdc184 Wdr37 Trpc6 Mttp Cxcl12 Abcc1 Tcaf1 Prpf39 Dlc1 Cox6b2 Scp2 Clec3b Tonsl Ktn1 Dusp4 Slc30a9 Ext2 Pgam1
Nutf2 Ntsr2 Prpf4b Entpd5 Cox6c Lbh Ndufb1 Ppt1 Slc4a8 Gga2 Trap1 Med12l Itga8 Uqcrb Senp2 Cdk8 Erc2 Cpeb1 Fos Kantr Clstn3 Cdkl1 Slc39a12 Cpq Emsy
Kif21a Pcdhgb5 Mettl26 Mmut Npff Sgtb Cox7a2 Nacc2 Mlec Slc6a6 Mapda Gprasp1 Pus7 Spcs3 Ppm1b Grin2d Meaf6 S100pbp Smad2 Asb4 Neo1 Prmt9 Nprl2 Slc25a33 Riok3
Cdkl3 Ric8b Kif22 Slc72a1 Cox7b Mrs2 LTO1 Vdac1 Hmgn3 Prepl Gpatch8 Lrpprc Trpc4 Rab3gap1 Map3k21 Mfap2 Ap2b1 Chchd10 Uqcrh Ccnt2 Fgf7 Wwc1 Lime1 Tmf1 Matn4
Frs2 Gpr3 Ift46 Ppp1r3g Septin9 Cfap61 Rnpc3 Col11a2 Gcnt1 Fzd10 Naa50 Rps24 Arhgap18 Endod1 Cfap54 Palld Lrfn5 Ptgfrn Trhr Cit Stox2 Plekha5 Crb2 Iah1 Pmepa1
Rpl36 P4ha1 Fxyd3 Wwtr1 Rps23 Cntn1 Lrrc24 Ccnj Mafg Zmynd10 Ccl25 Sec61a2 Entpd3 Ndufb6 Sgcb Mmp2 Xk Creld2 Rabep1 Med1 Sqor Il17ra Impact Parvg Ipp
Hmcn1 Cdh13 Mosmo Sfmbt2 Dusp3 Aqp6 Ppif Sparcl1 Ascc2 Akap1 Casd1 Batf3 Trpc5 Tead1 Tfap2b Cfap263 Slc1a6 Gchfr Nr1d2 Rapgefl1 Casc3 Vipr1 Plxdc1 Asb13 Mmaa
Mss51 Rpl36al Rab11fip4 Gpr12 Ttc14 U2af1 Tubgcp5 Tgfbr1 Trpm8 Marchf11 Crlf1 Ccdc126 Msantd2 Dusp2 Vwa5b2 Idh2 Oprk1 Mfap3l Tfpi Tln1 Bend6 Myh7b Ctnnal1 Myorg F2r
Cryab Rfk Ryk Usp32 Gpr50 Lhx9 Fermt3 Atp6v1g1 Mlip Nphp3 Kirrel2 Sema4g Mgarp Gfm2 Nwd2 Fnta Ranbp9 Hddc3 Smc5 Kbtbd8 Rbm33 Plce1 Slc25a37 Cers4 Galnt1
Chchd1 Chic1 Ap3m1 Atp13a4 Corin Acaa2 Ythdf3 Smim26 Dock4 Ssbp1 Adora2b Scn4b Btbd19 Dlg5 Slc4a7 Wdr93 Dysf Sh3bgrl2 Mthfs Cltc Gzf1 Ildr2 Pfkp Lyplal1 Rpl11
Foxs1 Nin Lancl3 Micos13 Tmod4 Col9a2 Gins2 Aifm1 Atl2 Mast2 Echdc3 Fbxo22 Mrps25 Cd28 Dot1l Lca5 Ttll7 Itgb1bp1 Hdhd3 Rbpjl Gpr179 Cracd Gas5 Col3a1 Dhrs4
Glrx Ndufs3 Smarca2 Auh Slit3 Zfyve19 Tekt4 Echdc2 Laptm4a Th Fam184a Erbin Tmem151b Ptgis Fyco1 Rbm43 Csmd1 Ranbp2 Prmt1 Adarb1 Adamts16 Camkv Znrd2 Anxa4 Gucy1b1
Ripk1 Washc3 Zfyve26 Spag8 Prkar2a Ndufb5 Tafa5 Slpi Aen Polr3h Clns1a Fndc4 Cryz Cox4i1 Vwa8 Arl6ip4 Samm50 Stau2 Clcn5 Ret Katnal1 Lamb1 Rnf150 Vamp2 Tbc1d1
Apoc1 Mrps21 Cox7b2 Thbd Slc25a35 Alkbh5 Ifrd1 Jag2 Ran Ifrd2 Crlf3 L3mbtl3 Dio2 Tafa3 Dock2 Fubp1 Trappc8 Slc38a8 Miga2 Tmem248 Ddx41 Mir22hg Dip2c Mcf2l Tshz2
Abhd14b Nuak1 Rusc1 Sec62 Atr Lsamp Snhg20 Rspo2 Taf1b Dnajb1 P2ry1 Kdm7a Ccdc141 Lama5 Ubfd1
